Perturbed factor: Lmx1b (DataSet_11_071)
Species: Mus musculus
Database: KnockTF
Method: differential expression after knockdown or knockout of a transcription factor or cofactor; direction is not given

Most changed genes, in the source's order (500):
Calb2 Xist Ddx3y Kera Stk25 Lmx1b Lum Cthrc1 Tbx22 Rpgrip1 Rps9 2010315B03Rik Mir1931 Spp1 Emx2 Uty Fam181b Agtr2 Rspo1 Ebf2 Dcx Dlx5 Eif2s3y Aph1b Zfp386
Gdf5 Otor Amacr Cadps2 Cap1 Pamr1 Shox2 Tex15 Lmo1 Rif1 Cenpe Wdfy1 Rarb 3110045C21Rik Myo7a Gria2 Msc Nrp2 Zfp748 Zc3h4 Mid1 Nefl Zfp939 Tpr Syt13
Bub1 Hpse2 Bnc1 Lrrcc1 4930515G01Rik Lin28a Zic1 Imp4 Fgf18 Dzip1 Bnip3 Actc1 Mki67 Tek Zfp930 Slc16a3 Vgll2 Kdm5d Pcm1 Gdf10 Atm Klhl42 Fam107a Chic1 Kcnk2
Tmcc3 Cbln4 Grem1 Aldh1a7 Igfbp5 Pax9 Adamts20 Zfp932 Supt16 Epha7 Tug1 Slitrk1 Egflam Fst C1qtnf3 Gap43 Emx2os Gm5141 Zfp654 Atrx Zfp62 Rsf1 Dll3 Itgb8 Rin2
Cwf19l2 E330013P04Rik Gga2 Shisa4 Zfp820 Zc2hc1a Negr1 Uchl1 Ap1s3 Chodl Rxfp2 Hapln1 Stag2 Smc4 Nog Nipbl Epha4 Thoc2 Ctse Rhox4b Adamts15 Lox Casp8ap2 2610507I01Rik Meox1
Krt15 Zfp758 Ccdc25 Slit2 Usp34 Ppargc1a Sostdc1 Pax7 Pip4k2a Kcne5 Ncapg2 Cenpk Esf1 Rock1 Mkx Zfp518a Eea1 Aass E130114P18Rik Atr Ndel1 Efcab7 Ptx3 Gpc3 Zmym2
Pgm5 Pdzrn4 Lztfl1 Pi4k2a Cenpf P4ha1 Zfp935 Tfap2a Clhc1 Tbx18 Slamf9 Ndufs5 Angptl1 Tnc Spock1 Macc1 Zfp229 Fmod Tceanc2 Cela1 Dlx2 Myog Spred3 Zfp292 Smarca1
Mefv Scube1 Tab3 Prkg1 Pisd-ps3 Glis3 Ptprf Sertad4 Rbp4 Afg2b Cited1 Pdk1 Cep290 Corin Lypd2 Filip1l Slc18a2 Sdc2 Prdm1 Greb1l Cd99l2 Hic1 Bcat2 Ranbp6 Tmem200c
Ctnna2 Eif3a Hbb-b2 Hs3st3a1 Cib3 Golga4 G2e3 Zfhx4 Fgf9 Arid4b Hoxd13 Chrdl1 Pik3r4 Tshz1 Mctp2 Taf15 Dctn5 Sim2 Dcn Cpap Fundc2 Smc2 Dmrt2 Thsd4 Smc3
Synpo2l Ccdc88a Pnp Nol8 Phip Zfp760 Tmem178 Pik3ap1 Optc Tgds Qrich1 Mgp Cav1 A930011G23Rik Gprc5b Ldha Usp9x Smc6 Arhgap18 Sacs Zfp472 Arsj Npr1 Gpm6a Zfc3h1
Grifin Pkdrej Nfil3 Sst Kcnh7 Smc5 Il20 Igfbp3 Slc15a2 Cd83 Tmem26 Mcee Ctsk Fv1 Naa15 Zfp9 Akap9 Stag3 Rbp1 Aldh1a2 Clec1b Dusp23 Prdx2 Slitrk5 Nxnl2
Kctd12b Ntn1 Mpped1 Tgfb2 Il9 Zbtb41 Dock11 Ppm1e Bcl2 Sub1 Slc67a2 Ddr2 Pcdh8 Tnnt1 She Zfp51 Aspm Noc3l Gbe1 Rfx7 Gcc2 a Nuf2 Pmaip1 Egln3
Zfp53 Rps25 Haus6 Tgm4 Esr2 Hmgn5 Zfp1006 9130019P16Rik Gmfb Kif11 Ppp1r3d Pspn Scaper Ednra Adamts4 Zfp958 Col8a2 P4ha3 Alcam Ccser1 Alx4 Itga8 Zfp182 Pou3f1 Cpt1c
Stambpl1 Vwa2 Cntln Dmrta1 Rnf43 Gas5 Eno2 Cdh15 Osbpl8 Col17a1 Hoxb6 Gdnf Trps1 Cops2 Brca2 Gpr17 Vldlr Kif18a Pex19 Zfp119a Postn Dmd Dync2h1 Arhgap5 Iqcc
Dmtf1 Cep152 Hk2 Osr2 Shbg Ngfr Pdgfa Fra10ac1 Gpld1 Frzb Ncapg Tmem68 Zfp101 Nudt21 Smpdl3b Bco2 Madcam1 Adamts3 Aqp1 4930473O22Rik Ankrd37 Ppbp Bmp2 Wnk3 4632427E13Rik
Cep170 Lag3 Tmem243 Tbx4 Iqgap2 Sgk1 Zfp869 Zfp322a Ranbp2 Slc1a5 Klhl4 AI467606 Ncan Dll1 Setd2 Guf1 Adamts7 Sema5b Itih3 Kcnq1ot1 Cpm Zmat1 Ngdn Lrrn2 Txndc2
Epn3 Tnnt2 Fam169b Katnal2 Rb1cc1 Ppp1r3c Dcdc2b Alox8 Islr2 Papss2 Tmem106c Zfp677 Smpd5 Tjp3 Top2b Zfp60 Asb2 Fbxo41 Tslp Rgcc 2610027K06Rik Gpc6 Npc1 Kif20b Tmem150a
Tex29 Rnase4 Cercam Mnx1 Peli2 Bod1l Vax2 Crym Esco2 Tanc1 Myo5b Ptpn4 Prss12 Cep350 Cd59a Cd38 Btg4 Emp1 Lrrc4b Dlgap5 Kif23 Fgf20 Nlrp5-ps Pdgfrl Zfp445
Tmem100 Rgs8 Fam81a Vcan Tpm2 Foxd1 Gadd45g Sema3d Aldoa Heg1 Rab39b Osbpl3 Tpi1 Aff3 Ybey Myl1 Zfp619 Asap3 AU041133 Nemf Tmem121 Lcor A330076H08Rik Ift74 Hspa1b
Cox7c C030034I22Rik Cd274 Hoxa10 Loxl1 Sema4f Tac1 Robo2 Tmem79 9530002B09Rik Ang Trp53bp1 Snrnp200 Slc38a4 Dkk1 Psmb9 Exoc5 4933421I07Rik Cygb Sfrp1 Tenm4 Six2 Rgs16 Gjb2 Dnttip2
